Organism: Homo sapiens
Source: Harmonizome dataset LINCS L1000 CMAP Signatures of Differentially Expressed Genes for Small Molecules
Set type: small molecule perturbation
Association: gene-small molecule associations by differential expression of gene following small molecule perturbation
Measurement: gene expression by L1000 assay

Increased expression (22):
- IGFBP3 (insulin like growth factor binding protein 3)
- ARNT2 (aryl hydrocarbon receptor nuclear translocator 2)
- DDR1 (discoidin domain receptor tyrosine kinase 1)
- MMP12 (matrix metallopeptidase 12)
- CD40 (CD40 molecule)
- AZGP1 (alpha-2-glycoprotein 1, zinc-binding)
- ADIRF (adipogenesis regulatory factor)
- CXCL10 (C-X-C motif chemokine ligand 10)
- PLA2G4A (phospholipase A2 group IVA)
- IDO1 (indoleamine 2,3-dioxygenase 1)
- ETS2 (ETS proto-oncogene 2, transcription factor)
- MT1M (metallothionein 1M)
- CA2 (carbonic anhydrase 2)
- RGS5 (regulator of G protein signaling 5)
- CXCL9 (C-X-C motif chemokine ligand 9)
- PDE4B (phosphodiesterase 4B)
- CACNA1A (calcium voltage-gated channel subunit alpha1 A)
- HERPUD1 (homocysteine inducible ER protein with ubiquitin like domain 1)
- CHAC1 (ChaC glutathione specific gamma-glutamylcyclotransferase 1)
- SLC7A5 (solute carrier family 7 member 5)
- 1060P11.3
- SLC7A11 (solute carrier family 7 member 11)

Decreased expression (12):
- BST2 (bone marrow stromal cell antigen 2)
- CLEC11A (C-type lectin domain containing 11A)
- F13A1 (coagulation factor XIII A chain)
- KCTD12 (potassium channel tetramerization domain containing 12)
- LY96 (lymphocyte antigen 96)
- MAFB (MAF bZIP transcription factor B)
- OPN3 (opsin 3)
- PTX3 (pentraxin 3)
- RARRES1 (retinoic acid receptor responder 1)
- SELENOP (selenoprotein P)
- SERPINF1 (serpin family F member 1)
- SYT1 (synaptotagmin 1)

Gene list: BRD-K81249836_-666_A375_6.0_h_10.0_um
